Organism: Rattus norvegicus
Source: Enrichr library DrugMatrix
Set type: genes differentially expressed in rat or human cells and tissues after a compound
Resource: https://ntp.niehs.nih.gov/drugmatrix/

Up-regulated or higher (298):
C5h1orf210, Apoa5, Tmem256, Nnt, Tnf, SULT1C1, Dmgdh, Ccl22, Atp5po, Map2k5, Serpina3c, Nipsnap1, G3bp2, Ccdc126, Dnpep, Mrpl15, Gnpnat1, Stard10, Sec11a, Pcsk7, Cp, P2rx2, Hspe1, Rrp7a, Pfdn5,
Fetub, Pon2, Mgst1, Alb, Clu, Shfl, Fech, Pdlim1, Akr1d1, Nit2, Rps19, Rida, Cdkn1a, Micos10, Tfrc, Gchfr, Cmbl, Tmed10, Hrk, Ppp4r3a, Ftcd, Sqor, Apoa2, Lias, RGD1309362,
Cideb, Vps51, Pcmtd2, Sult1e1, Ndufb8, Ssna1, Gc, Bcap31, Mrfap1, Shmt2, Cops9, Irf2bpl, Alpk3, Dusp7, Gorasp1, Cyp3a23-3a1, Tm4sf4, Apoc1, Serpind1, Pnrc2, Cmc1, Mtch2, Ephx2, Dusp11, Dapk1,
Ppp2r5e, Sec11c, Mag, Havcr1, Hadh, Adss2, Cd14, Pnp, Pdcd6ip, Bkgd, Vmp1, Rps7-ps20, Timm13, Acly, Nlgn2, Tmem205, Faap24, Slc25a3, Psmd9, Pgam1, Glod5, Slpi, Flna, Stradb, Cyp1a1,
Mrpl28, Gsap, Scn4a, RGD1561181, Srd5a2, Selp, Suclg1, Depp1, Pc, Zfp638, Atp6v0b, Aadac, Baat, Isca2, Prdx1, Capn6, Bzw1, Bacc1, Cisd1, LOC679725, Slc10a1, C1qbp, Psma6, Ndufb11, Hnrnpm,
Echdc1, Bri3, Adora3, Txn1, Tmed9, Mrps24, Creg1, Dcxr, B3gnt7, Ces1c, Mdh2, Slk, Atp6v1a, Akr1a1, Hspa5, Mpst, Gadd45gip1, Mrps16, Itih4, Pip5k1c, Dhrs1, Ufsp2, Kcna2, Timm23, Rps20,
Pabir1, Vdac3, Tent2, Thada, Ppa1, Slc39a4, Ldhal1, Gamt, Enc1, Cyp2c22, Psma1, Spon2, Popdc2, Trappc13, Zfhx4, Rheb, Mtus1, Ghdc, Cyp2c11, Mbl1, Abcb11, Inmt, Capn15, Pklr, Glyatl2,
Smpd1, Pfdn1, Tmem50a, Nsdhl, Hhex, Sumo3, Banf1, Araf, Papss1, Serpina10, Rnase4, Tgoln2, Lage3, Rai14, Gldc, Asxl1, Cth, Gsta2, Hacl1, Cope, Creld2, Tars1, Adra2b, Nedd4, Pmvk,
Hao2, Crem, Nqo1, Hebp1, Sert1, Sdhb, Mat2b, Eif4g2, Ran, Icam1, Phb2, Rpl35a, RGD1565157, Smim14, Mrps5, Dstn, Fmo3, Ugdh, Churc1, Cyb5b, Cpb2, Selenop, Chst10, Snx3, Dusp2,
Tacr1, Perp, Prelid1, Clpx, Tarbp2, Apoa1, Fcf1, Ivns1abp, Sars1, Lrp11, Pld2, Mrpl18, Tmem9b, Rarres2, P4hb, Grpel1, Selenof, Ibsp, Smad5, Katnbl1, Pck1, Stac3, Nr1h4, Cyb5a, Polg2,
Sod1, Serf2, Esd, Ddc, Atp5mc3, Ssr2, Gatad2b, Manf, Fmo5, Rps15, Npc2, Kmt2b, C5l1, Cd302, Ldha, Cdo1, Asic3, Atp5mf, Vps29, Mrps33, Ndufs2, Lurap1l, Ca3, Farsb, Nrep,
HSD3B, Upb1, Uqcrh, Prdx2, Sdhd, Insig2, Atp5pb, Itpa, Inhbe, Akap4, Pon1, Serpini2, Rab38, Ppp2r1b, Cept1, Hacd2, Vps25, Babam2, Dio1, Tat, Rnf8, Rpl23, Stt3b

Down-regulated or lower (302):
Marchf6 Serpina3m Rab17 Cox7a2l Mat1a Canx Slc19a2 Cpq Hspa8 Tsc22d1 Tst Mtarc2 Junb Etfb Ctdsp1 Cxxc5 Wfdc2 Fabp7 Apoe Fam120a Stk10 Prph Rpl10a Hsd3b7 Slc66a2
Pnpla2 Cdh1 Stat2 Cyp4f6 Acadl Pgap6 Uso1 Alcam Pitpnb Pdia3 Cavin3 Rps3a Dpys Cox5a Psmb3 Tcp1 Fth1 Polr2i Erlin1 Gk Cd74 Kctd6 Acadvl Hsd17b2 Pccb
Furin Nap1l4 Htra1 Decr1 C9 Cops4 Ndufa3 G6pc1 Txndc15 Slc37a4 Lrp1 Ece1 Eif4a1 Bag3 Cmtr1 Rbis Dpyd Naxd Slc40a1 Enpp3 Psma4 Slc38a3 Rpl39 Selenow Ybx1
Acta2 Lrpap1 Pecr Wbp2 Plpp2 Amfr Rpl32 Prkd3 Rtcb Cfi Commd8 Myh9 Gstm1 Cox7b Atp6v1c1 Tm9sf2 F5 Cyp2e1 Enpp2 Serp1 Atp2b1 Mgat3 Hmga2 Emc3 Bnip3l
Ephx1 Rnf19a Acaa2 Ndufb10 Fbp1 Mrpl9 Kmo Adtrp Asgr1 Otc Srsf5 Csde1 H1f0 Psme4 Nrbp2 Dohh Cyp2c6 Serpina3n Prodh2 Cebpa Ppp1r3c Dgat2 Fads2 Washc3 Retsat
Plpp3 F10 Rpl6 Acyp1 Cyp1a2 Dpp4 Copb2 LOC366772 Fabp1 Nop9 Klf6 Gbe1 Ugp2 Kdelr1 Ttn Nfe2l2 Gclm Rcl1 Napa Igfbp3 Id2 Nit1 Rps10 Cstb Acads
Sar1b UGT1A6 LOC100125365 Hibadh Wbp1l Srd5a1 Rps6 Cpt1a Pbld1 Anxa2 Oaf Zfp36l1 Bola1 Ccl6 Tbca Tmem176a Stmn1 Gne G0s2 Rpl29 Dnaja2 Rpl10 Tmem150a Atp5f1a Ninj1
Azgp1 Mpc1 Nfib Gstt3 Slc27a2 Nr1h3 Zfp36 Pgrmc1 Ppcs Slc25a25 Mxd4 Snw1 Mgmt Pdia5 Psmb7 Osgin1 Rpsa Ehhadh Cyp2f4 Lcat Urod Sephs2 Mrpl32 Msmo1 Dab2ip
Rps17 Lipc Cyp2a2 Vtn Comt C3 Rnasek Pxmp4 Mvk Eef2 Dus1l Cdc50a Ivd Hprt1 Ndufa5 Ctsh Plg Adh1c Ndfip1 Urah Lhpp Tmem214 Hectd1 Ugt2b15 Psme2
Serpina11 Acsl1 Slc25a10 Ip6k1 Fads1 Sult2a1 Scarb1 Eef1b2 Serping1 Bckdhb Rab11a Avpr1a Mif Cyp3a18 Psmd2 Tollip RT1-Da Oas1k Mpp1 C13h1orf115 Mrps35 Rbm8a Stau1 Ca5a Glul
Hmgn1 Ier2 C4bpa Plcg1 Aldh6a1 Hp Herpud1 Lamp2 Sdc2 Slco2b1 Rnf10 Acaa1b Rpl12 Gdf15 Hrg Tnfrsf1a Ppp2cb Btg2 Acat1 Pgk1 Adi1 Ube2l6 Hmgcs1 Alas2 Mocs1
Ubqln1 Eif5 Fbxw5 Son Atp5f1c Tmbim6 Aldh3a2 Slc16a1 Fos Lamp1 Sds Ccdc47 Ctsc Eif2s1 Gadd45a Cyp51 Atf3 Nipsnap3a Sult1a1 Pxmp2 Ak2 Sparc Amacr Kat2b Tor1a
Rps11 Abcc6

Gene list: Carboplatin-6 mg/kg in Saline-Rat-Liver-5d
